Organism: Homo sapiens
Source: Harmonizome dataset NIBR DRUG-seq U2OS MoA Box Gene Expression Profiles
Set type: drug perturbation
Association: gene-drug perturbation associations by differential expression of gene following drug perturbation
Measurement: gene expression by RNA-seq

Increased expression (31):
- PPDPF (pancreatic progenitor cell differentiation and proliferation factor)
- NDUFB7 (NADH:ubiquinone oxidoreductase subunit B7)
- NDUFB10 (NADH:ubiquinone oxidoreductase subunit B10)
- LMNA (lamin A/C)
- RPL18 (ribosomal protein L18)
- GADD45GIP1 (GADD45G interacting protein 1)
- LGALS1 (galectin 1)
- TUFM (Tu translation elongation factor, mitochondrial)
- AP2S1 (adaptor related protein complex 2 subunit sigma 1)
- KRT17 (keratin 17)
- WDR13 (WD repeat domain 13)
- ABHD14B (abhydrolase domain containing 14B)
- SNRPB (small nuclear ribonucleoprotein polypeptides B and B1)
- COX8A (cytochrome c oxidase subunit 8A)
- CHID1 (chitinase domain containing 1)
- OSCAR (osteoclast associated Ig-like receptor)
- BCAR1 (BCAR1 scaffold protein, Cas family member)
- KRT8 (keratin 8)
- C1QL1 (complement C1q like 1)
- CALR (calreticulin)
- C12orf57 (chromosome 12 open reading frame 57)
- RNASEH1 (ribonuclease H1)
- HMGA1 (high mobility group AT-hook 1)
- HCFC1R1 (host cell factor C1 regulator 1)
- RPL18A (ribosomal protein L18a)
- TIMP1 (TIMP metallopeptidase inhibitor 1)
- POLR2E (RNA polymerase II, I and III subunit E)
- RPS15 (ribosomal protein S15)
- PHPT1 (phosphohistidine phosphatase 1)
- ACOD1 (aconitate decarboxylase 1)
- IMPDH1 (inosine monophosphate dehydrogenase 1)

Decreased expression (83):
- TPD52 (tumor protein D52)
- ARL8B (ARF like GTPase 8B)
- HUS1 (HUS1 checkpoint clamp component)
- RBM28 (RNA binding motif protein 28)
- GABARAPL1 (GABA type A receptor associated protein like 1)
- COX7C (cytochrome c oxidase subunit 7C)
- MED21 (mediator complex subunit 21)
- MPP3 (MAGUK p55 scaffold protein 3)
- HMGN3 (high mobility group nucleosomal binding domain 3)
- UBIAD1 (UbiA prenyltransferase domain containing 1)
- ACYP1 (acylphosphatase 1)
- PIN4 (peptidylprolyl cis/trans isomerase, NIMA-interacting 4)
- DDX5 (DEAD-box helicase 5)
- S100A10 (S100 calcium binding protein A10)
- BEST1 (bestrophin 1)
- OSBPL9 (oxysterol binding protein like 9)
- GUF1 (GTP binding elongation factor GUF1)
- AP4B1 (adaptor related protein complex 4 subunit beta 1)
- SLU7 (spliceosome associated SLU7)
- USP13 (ubiquitin specific peptidase 13)
- MFF (mitochondrial fission factor)
- NDUFS2 (NADH:ubiquinone oxidoreductase core subunit S2)
- CAPZA1 (capping actin protein of muscle Z-line subunit alpha 1)
- MN1 (MN1 proto-oncogene, transcriptional regulator)
- NOL11 (nucleolar protein 11)
- GLT8D1 (glycosyltransferase 8 domain containing 1)
- CCT2 (chaperonin containing TCP1 subunit 2)
- PPP1R14C (protein phosphatase 1 regulatory inhibitor subunit 14C)
- PRPS2 (phosphoribosyl pyrophosphate synthetase 2)
- ARPP19 (cAMP regulated phosphoprotein 19)
- ZC3H15 (zinc finger CCCH-type containing 15)
- IDI1 (isopentenyl-diphosphate delta isomerase 1)
- MBD4 (methyl-CpG binding domain 4, DNA glycosylase)
- C9orf85 (chromosome 9 open reading frame 85)
- COX6C (cytochrome c oxidase subunit 6C)
- TXNDC17 (thioredoxin domain containing 17)
- SUPV3L1 (Suv3 like RNA helicase)
- SEC16A (SEC16 homolog A, endoplasmic reticulum export factor)
- SLTM (SAFB like transcription modulator)
- HDAC2 (histone deacetylase 2)
- CYB5A (cytochrome b5 type A)
- ANXA10 (annexin A10)
- PRKD3 (protein kinase D3)
- RPL9 (ribosomal protein L9)
- COX17 (cytochrome c oxidase copper chaperone COX17)
- RPS3A (ribosomal protein S3A)
- TPM1 (tropomyosin 1)
- NUDT11 (nudix hydrolase 11)
- CKS1B (CDC28 protein kinase regulatory subunit 1B)
- GHITM (growth hormone inducible transmembrane protein)
- SLC30A6 (solute carrier family 30 member 6)
- WASHC2C (WASH complex subunit 2C)
- NSD3 (nuclear receptor binding SET domain protein 3)
- MXI1 (MAX interactor 1, dimerization protein)
- RAI1 (retinoic acid induced 1)
- SRI (sorcin)
- SEC23A (SEC23 homolog A, COPII component)
- PSMB2 (proteasome 20S subunit beta 2)
- MTPN (myotrophin)
- RAB4A (RAB4A, member RAS oncogene family)
- RPL22 (ribosomal protein L22)
- DNAL1 (dynein axonemal light chain 1)
- MRPL41 (mitochondrial ribosomal protein L41)
- FNBP4 (formin binding protein 4)
- DDX17 (DEAD-box helicase 17)
- AAMDC (adipogenesis associated Mth938 domain containing)
- B2M (beta-2-microglobulin)
- RPS20 (ribosomal protein S20)
- RPS27A (ribosomal protein S27a)
- MAGEC1 (MAGE family member C1)
- FAM107B (family with sequence similarity 107 member B)
- SEPTIN2 (septin 2)
- MRPL33 (mitochondrial ribosomal protein L33)
- TMEM243 (transmembrane protein 243)
- LANCL1 (LanC like glutathione S-transferase 1)
- PPA1 (inorganic pyrophosphatase 1)
- UQCRFS1 (ubiquinol-cytochrome c reductase, Rieske iron-sulfur polypeptide 1)
- TIAL1 (TIA1 cytotoxic granule associated RNA binding protein like 1)
- RPS13 (ribosomal protein S13)
- UQCRQ (ubiquinol-cytochrome c reductase complex III subunit VII)
- MRPS33 (mitochondrial ribosomal protein S33)
- STMN1 (stathmin 1)
- LSM5 (LSM5 homolog, U6 small nuclear RNA and mRNA degradation associated)

Set: BD-60-DR81_1uM
Dose=1uM, KDM5A inhibitor targeting KDM5A (Novartis)
